Organism: Rattus norvegicus
Source: Enrichr library DrugMatrix
Set type: genes differentially expressed in rat or human cells and tissues after a compound
Resource: https://ntp.niehs.nih.gov/drugmatrix/

Up-regulated or higher (319):
Abcf1, Abhd2, Abra, Acaa2, Acadl, Acadm, Acads, Acadvl, Acox1, Acsl1, Acsl4, Actn2, Actr10, Adam10, Adam15, Adprhl1, Aifm1, Ak3, Akr1a1, Anp32e, Aoc3, Ap1s2, Ap2m1, Arf4, Arf5,
Arl6, Arl6ip5, Atp1b1, Atp1b3, Atp5f1a, Atp5f1d, Atp5pb, Atp6v1c1, Atp6v1h, Bag1, Bag3, Baiap2, Bckdk, Bhlhe41, Bpnt1, Bsg, Btf3, C17h6orf62-ps1, Canx, Casq2, Cavin1, Cavin3, Cblb, Ccdc136, Ccl2,
Ccng1, Ccni, Cd36, Cdv3l1, Ciapin1, Cib1, Cidea, Cisd1, Ckm, Clic2, Clic5, Clk4, Clpx, Clu, Col2a1, Copb2, Cope, Coq7, Cox18, Cox7a2l, Cox7b, Cpd, Crat, Cryab, Csde1,
Csrp3, Cxcl11, Cyp4b1, Dab2ip, Dbil5, Dcn, Dctn5, Ddx27, Decr1, Dgat2, Dhrs7c, Dlat, Dohh, Dot1l, Dus1l, Dync1li2, Ece1, Echs1, Ehd2, Eif2s1, Eif3g, Eif5, Emc10, Emc3, Entrep1,
Esd, Fbxo6, Fgf1, Fgl2, Fhl1, Fitm2, Fkbp5, Fundc1, Furin, G3bp2, Gadd45a, Gda, Gfpt2, Glul, Gmpr, Gnb1, Gnpat, Got2, Gpc1, Gstm5, Gstp1, Guk1, Hadh, Hbs1l, Hcfc1r1,
Hip1r, Hk1, Hmga2, Hmox1, Hnrnpk, Hprt1, Hspa8, Hspb6, Hspb7, Hspb8, Ibsp, Id1, Id3, Ift43, Igfbp3, Immt, Itga7, Itgb1, Ivd, Ivns1abp, Jade1, Jup, Kansl3, Kiaa1191, Klc1,
Klf9, Klhl41, Lamp1, Lamtor1, Laptm4b, Lcp1, Ldha, Ldhal1, Lgals3, Lmcd1, LOC100125365, LOC685548, LOC690109, Lrrfip2, Lsm5, Ltbp4, Lypla2, Macrod1, Maf1, Map2k1, Mbd3, Med25, Mfge8, Mfn2, Mgat1,
Mims1, Mrfap1, Mrpl16, Mrps16, Mrps5, Mrps7, Mrps9, Mybpc3, Mypn, Nap1l4, Napa, Ndufb11, Nnt, Nploc4, Npm1, Nptxr, Nr1d2, Oser1, P2rx5, Parm1, Pccb, Pde4dip, Pdk1, Pdk2, Pdk4,
Pdlim1, Pdlim4, Pdp1, Pebp1, Pecam1, Penk, Pfdn5, Pgap6, Phpt1, Pklr, Pla2g4a, Plcd1, Plcg1, Plec, Plk2, Pnpla2, Pola2, Pole4, Polr2f, Ppfibp1, Ppif, Ppm1b, Ppp1cb, Ppp1r18, Ppp2ca,
Psma1, Psma5, Psma6, Psmb3, Psmc1, Psmd3, Pth2r, Puf60, Rab11a, Rab11b, Rab11fip5, Rab6a, Rack1, Ramp2, Rangrf, Rapgef5, Rbm18, Retsat, RGD1564906, Rheb, Rmnd5a, Rnf10, Rnf114, Rpl10, Rpl10a,
Rpl12, Rpl39, Rps15, Rps20, Rps8, RT1-Da, Rtl8a, Samm50, Sccpdh, Scp2, Sdcbp, Sec11a, Selenow, Sertad1, Sesn1, Sf3b2, Shank3, Shisa5, Slc12a7, Slc25a20, Slc25a4, Slc2a4, Smad5, Smcp, Snrpb,
Snw1, Snx33, Sod2, Sorbs2, Sox18, Sparc, Spata6, Spcs3, Sptbn1, Srsf11, Srsf5, Stat3, Suclg1, Sult1a1, Taldo1, Tcea3, Tcp1, Tcp11l2, Tfam, Tmem14c, Tmem50b, Tnfrsf12a, Tnfsf12, Tprg1l, Tpt1,
Trim72, Tsc22d1, Txnip, Ube2b, Ube2g2, Ube2z, Ugdh, Usp2, Usp28, Vdac2, Vegfb, Wbp2, Wdr12, Wdr18, Wsb2, Xirp1, Ybx3, Zeb1, Zfp330

Down-regulated or lower (281):
Acat1, Acp6, Acta1, Acta2, Adamts1, Adora3, Afg3l2, Akr1b1, Alas1, Ankrd10, Ankrd46, Apln, Apoo, Araf, Arhgap21, Arid2, Arl2bp, Atp5f1c, Atp5mc1, Atp5mc3, Atp5mf, Atp5po, Banf1, Bmal1, Bola3,
Bri3, Btg2, Bzw2, C13h1orf115, C1qbp, C20h6orf136, Capg, Cav1, Cavin2, Ccdc141, Ccn2, Cdc5l, Cep85, Cfl1, Chchd3, Chpt1, Churc1, Cisd3, Cited4, Clns1a, Col4a5, Col6a3, Cops9, Copz2, Coq10a,
Coq3, Cox10, Cox5a, Cox6a2, Cox8b, Cs, Cxxc5, Cycs, Cyp26b1, Dek, Dennd2b, Depp1, Dmac1, Dnaaf9, Doc2g, Dsp, Dusp3, Dyrk2, Egln3, Egr1, Eln, Etfb, F8, Fam111a, Fblim1,
Fez2, Fh, Fhl2, Flna, Fmc1, Fos, G0s2, Galnt2, Gask1b, Gclm, Gja1, Glod5, Golga7, Hacd1, Hacd2, Hadhb, Hccs, Hdac5, Hdip1, Hhatl, HIAT1, Hikeshi, Hltf, Hmgn1, Hopx,
Hrc, Hrg, Hspa5, Htra3, Idh3g, Ier2, Ifit2, Igfbp5, Il16, Inha, Inhbe, Irf7, Isyna1, Itgb1bp2, Itm2c, Jtb, Kdelr2, Kgd4, Khdc4, Klf4, Klhl7, Pnp, Kmt2b, Lamb1, Ldaf1,
Ldhb, Lgals1, Lgalsl, Lhfpl6, Lmod2, LOC100910973, Lrrc4b, Lsm14a, Ltap1, Luc7l2, Lum, Marchf6, Marcks, Mavs, Mdh2, Med1, Mef2a, Mgp, Micos10, Mlip, Mmp15, Mmp2, Mpc1, Mrpl15, Mrpl18,
Mrpl32, Mrps23, Mrps28, Mrps30, Mrps33, Mrps35, Mtss1, Mtus1, Mtx2, Myadm, Ndufa10l1, Ndufa3, Ndufa5, Ndufaf8, Ndufb7, Ndufb8, Ndufs2, Ndufs6, Ndufs7, Ndufv2, Nedd4, Nexn, Nfib, Nlgn2, Nme2,
Ntmt1, Nudt4, Oas1b, Ola1, P4hb, Pabir1, Pacc1, Park7, Pcbp1, Pcca, Pdlim3, Pecr, Pgam1, Pgk1, Phlda1, Pkdcc, Pkp2, Plbd1, Pln, Plpp7, Pnrc1, Pofut2, Popdc2, Ppp1r14c, Ppp1r3c,
Prdx1, Prdx2, Prickle1, Prph, Psmb7, Psme1, Ptcd3, Ptpn11, Pts, Pxdn, Qki, Rarres2, Rbmx, Rere, Retreg1, RGD1561181, Rgs5, Rnase4, Rnpep, Rpl23, Rpl29, Rpl32, Rpl35a, Rps17, Rps19,
Rps3a, Rrad, Rreb1, Sdhb, Sdhd, Sert1, Sgcb, Sh3bgr, Slc16a1, Slc25a3, Slc35f5, Slc38a2, Slc4a1ap, Sln, Smpd1, Snrnp27, Son, Sorbs1, Sparcl1, Spink8, Stard7, Stmn1, Tacr1, Tagln2, Tars2,
Tceal9, Tcf4, Tfrc, Tgoln2, Tle5, Tmcc2, Tmed9, Tmem263, Tnks2, Tnni3, Tns1, Tomm22, Tpm1, Tpm2, Tppp3, Trim63, Tspan12, Txlnb, Txn1, Ucp2, Ugp2, Uqcrc2, Uqcrh, Vdac3, Vegfa,
Vim, Ybx1, Ywhah, Zfand6, Zfp219, Zfp36

Set: Citalopram-90 mg/kg in Corn Oil-Rat-Heart-5d
